BRD-A32595718_-666_HEPG2_6.0_h_10.0_um
Homo sapiens, Harmonizome dataset LINCS L1000 CMAP Signatures of Differentially Expressed Genes for Small Molecules

Set type: small molecule perturbation
Association: gene-small molecule associations by differential expression of gene following small molecule perturbation
Measurement: gene expression by L1000 assay

Increased expression (18):
- 1060P11.3
- CHN2 (chimerin 2)
- CYRIA (CYFIP related Rac1 interactor A)
- DDIT3 (DNA damage inducible transcript 3)
- EGR1 (early growth response 1)
- HERPUD1 (homocysteine inducible ER protein with ubiquitin like domain 1)
- JCHAIN (joining chain of multimeric IgA and IgM)
- MYO10 (myosin X)
- NIBAN1 (niban apoptosis regulator 1)
- PLCB1 (phospholipase C beta 1)
- PLK2 (polo like kinase 2)
- PRNP (prion protein (Kanno blood group))
- RDX (radixin)
- SERPINA3 (serpin family A member 3)
- STAR (steroidogenic acute regulatory protein)
- SUZ12 (SUZ12 polycomb repressive complex 2 subunit)
- USP6NL (USP6 N-terminal like)
- WARS1 (tryptophanyl-tRNA synthetase 1)

Decreased expression (5):
TM4SF1, MYCBP, TIMP3, ABCC3, NDRG1
